Gene set: CDKN1A
Species: Homo sapiens
Database: Harmonizome dataset CM4AI KOLF21J CRISPRi Gene Perturbation Atlas
Description: cyclin-dependent kinase inhibitor 1A (p21, Cip1). This gene encodes a potent cyclin-dependent kinase inhibitor. The encoded protein binds to and inhibits the activity of cyclin-CDK2 or -CDK4 complexes, and thus functions as a regulator of cell cycle progression at G1. The expression of this gene is tightly controlled by the tumor suppressor protein p53, through which this protein mediates the p53-dependent cell cycle G1 phase arrest in response to a variety of stress stimuli. This protein can interact with proliferating cell nuclear antigen (PCNA), a DNA polymerase accessory factor, and plays a regulatory role in S phase DNA replication and DNA damage repair. This protein was reported to be specifically cleaved by CASP3-like caspases, which thus leads to a dramatic activation of CDK2, and may be instrumental in the execution of apoptosis following caspase activation. Multiple alternatively spliced variants have been found for this gene. [provided by RefSeq, Nov 2010] (NCBI Entrez Gene Database, 1026)
Set type: gene perturbation
Association: gene-gene perturbation associations by differential expression of gene A following perturbation of gene B
Measurement: gene expression by RNA-seq

Increased expression (231):
LAMB3, CRIP1, MESP1, ENTPD3, APOBEC4, TMEM217, KIF19, CD8A, UBE2U, LIX1, ATP2B3, APLN, GPR162, PNLDC1, LIF, TAS2R5, MYO1G, DDX43, CARNS1, ACTR3C, VEGFD, RGS8, NUTM2G, PCDHB8, HDC,
ZNF668, VPS18, TMEM244, PGAM4, SCGB3A1, FOLR1, NANOS2, SLC46A3, TSSK4, UCN, SCG2, TNFSF14, ZNF346, LRRC63, ATOH7, LGALS2, LGALS9, MYO1A, RPEL1, CLEC14A, VCP, FAM229A, LCN10, GUCY2F, OR10A2,
SLC25A41, SH2D7, SH2D6, MSC, ASB12, GPR21, ADAMTSL5, ABCG5, SP6, ACKR5, CAPN9, ACER1, SPI1, FRG2C, STX11, FMOD, C9orf43, PKD2L1, SLC2A5, RSPH4A, HPSE, PTH1R, PHF24, TBC1D3I, FAM237A,
CPNE8-AS1, IRF2-DT, LOC122526780, SEPTIN12, MEIOSIN, GSTT4, MTRES1, H1-6, MUSTN1, ACSL5, EID3, MIP, LOC124909439, GZMM, HOXC5, AMHR2, GSC, PCDHB11, MAP1LC3C, RHOXF2, C1QL2, KCNT1, EXOC3L1, NBPF10, LY6K,
ARMCX5-GPRASP2, SYT15, MOV10L1, HAL, OR2D2, HIVEP2, CCR8, CCR3, ACOT4, FUT6, ZNF541, THTPA, TSLP, GCOM1, ADAMDEC1, GOLGA6B, APOC2, TRIM55, DRD5, OR56A3, GRIN1, FNDC9, POTEA, TRIM29, DEFB112,
ANKRD62, MAGEA11, DES, C17orf107, CABP5, APOH, P2RY13, ALOXE3, DMRT2, CD28, LOXHD1, FAIM2, KCNA5, DKK1, FKBP1C, DRC7, OR52N2, TG, LY96, CTXN2, VWA7, CYP26B1, COL6A5, PRDM9, EGR3,
ZFP92, SVOP, SAMD5, TBX1, PHACTR3, SULT2A1, HMX1, ZNF407, CASR, CD226, MSANTD1, PADI6, TGM2, TTC36, LRIG1, ASCL2, ADRA1D, HIC1, EVPL, GPAT2, SPAG6, CENPF, LEP, HRG, CD22,
SLC34A2, PSMA8, PARP15, PPY, ITPKA, UQCRQ, ZBED6, ANKRD2, RNF222, SAP25, ZNF469, DGKH, DIP2A, ATE1, LCP2, SYCE3, EPRS1, SAFB, RCC2, CRABP1, SPEF1, MFAP4, OSBPL7, BICD2, RAMAC,
QTMAN, DEFB131B, LMF1, MRS2, ZNF506, ACOXL, GOLGA2, XPO4, MID1, LRP1B, CEP170B, COL6A2, PHC1, MRPS14, CCDC82, RBP5, RAD51C, TNFAIP6, ACVR2A, TAF7, EXOSC9, KLHL20, PILRB, MBTD1, RIC8A,
MYBPC1, RHNO1, TMEM267, SANBR, ZNF32, SETD3

Decreased expression (113):
- GPHA2 (glycoprotein hormone subunit alpha 2)
- DKKL1 (dickkopf like acrosomal protein 1)
- KDELR2 (KDEL endoplasmic reticulum protein retention receptor 2)
- TTLL9 (tubulin tyrosine ligase like 9)
- GALNT10 (polypeptide N-acetylgalactosaminyltransferase 10)
- ZNF554 (zinc finger protein 554)
- TRIM34 (tripartite motif containing 34)
- TLCD2 (TLC domain containing 2)
- EEF1AKMT3 (EEF1A lysine methyltransferase 3)
- BCAS1 (brain enriched myelin associated protein 1)
- TRIM38 (tripartite motif containing 38)
- HDX (highly divergent homeobox)
- MRO (maestro)
- ADH4 (alcohol dehydrogenase 4 (class II), pi polypeptide)
- CHD8 (chromodomain helicase DNA binding protein 8)
- FAM110D (family with sequence similarity 110 member D)
- TXNDC11 (thioredoxin domain containing 11)
- FAM161B (FAM161 centrosomal protein B)
- ANXA9 (annexin A9)
- TGM1 (transglutaminase 1)
- THEM6 (thioesterase superfamily member 6)
- CD8B (CD8 subunit beta)
- CPLX1 (complexin 1)
- TRPV2 (transient receptor potential cation channel subfamily V member 2)
- GCKR (glucokinase regulator)
- CXorf65 (chromosome X open reading frame 65)
- FIMP1 (fertilization-influencing membrane protein 1)
- PIERCE2 (piercer of microtubule wall 2)
- MCMDC2 (minichromosome maintenance domain containing 2)
- PABPC1L2A (poly(A) binding protein cytoplasmic 1 like 2A)
- MRPL30 (mitochondrial ribosomal protein L30)
- OAT (ornithine aminotransferase)
- GDF15 (growth differentiation factor 15)
- GGACT (gamma-glutamylamine cyclotransferase)
- PPP4C (protein phosphatase 4 catalytic subunit)
- GAPDHS (glyceraldehyde-3-phosphate dehydrogenase, spermatogenic)
- SLC67A1 (solute carrier family 67 member 1)
- MMS22L (MMS22 like, DNA repair protein)
- NOTO (notochord homeobox)
- COLEC10 (collectin subfamily member 10)
- SPINK6 (serine peptidase inhibitor Kazal type 6)
- TOMM20L (translocase of outer mitochondrial membrane 20 like)
- GPR34 (G protein-coupled receptor 34)
- CCT7 (chaperonin containing TCP1 subunit 7)
- SNX31 (sorting nexin 31)
- GABRE (gamma-aminobutyric acid type A receptor subunit epsilon)
- ZP3 (zona pellucida glycoprotein 3)
- COL28A1 (collagen type XXVIII alpha 1 chain)
- ZNF365 (zinc finger protein 365)
- CDH10 (cadherin 10)
- RAD21L1 (RAD21 cohesin complex component like 1)
- RAP1GAP (RAP1 GTPase activating protein)
- NPFFR1 (neuropeptide FF receptor 1)
- PHF8 (PHD finger protein 8)
- PTGES3 (prostaglandin E synthase 3)
- RANBP3L (RAN binding protein 3 like)
- GTF2A1L (general transcription factor IIA subunit 1 like)
- ERICH6 (glutamate rich 6)
- HLA-G (major histocompatibility complex, class I, G)
- PTGDR (prostaglandin D2 receptor)
- CDH22 (cadherin 22)
- ZFP42 (ZFP42 zinc finger protein)
- CTAGE9 (CTAGE family member 9)
- IER5L (immediate early response 5 like)
- SPHKAP (SPHK1 interactor, AKAP domain containing)
- SNRPC (small nuclear ribonucleoprotein polypeptide C)
- CYP11A1 (cytochrome P450 family 11 subfamily A member 1)
- NICN1 (nicolin 1, tubulin polyglutamylase complex subunit)
- PHYHIP (phytanoyl-CoA 2-hydroxylase interacting protein)
- SAMM50 (SAMM50 sorting and assembly machinery component)
- GVQW3 (GVQW motif containing 3)
- DPY19L4 (dpy-19 like 4)
- DYRK2 (dual specificity tyrosine phosphorylation regulated kinase 2)
- VPS72 (vacuolar protein sorting 72 homolog)
- CATSPERG (catsper channel auxiliary subunit gamma)
- CABP1 (calcium binding protein 1)
- RBP1 (retinol binding protein 1)
- SFT2D2 (SFT2 domain containing 2)
- GMPPA (GDP-mannose pyrophosphorylase A)
- KCNQ5 (potassium voltage-gated channel subfamily Q member 5)
- ZUP1 (zinc finger containing ubiquitin peptidase 1)
- ADAMTS15 (ADAM metallopeptidase with thrombospondin type 1 motif 15)
- BCHE (butyrylcholinesterase)
- NDUFAF6 (NADH:ubiquinone oxidoreductase complex assembly factor 6)
- RPL9 (ribosomal protein L9)
- ZNF836 (zinc finger protein 836)
- TMEM45A (transmembrane protein 45A)
- OR4D1 (olfactory receptor family 4 subfamily D member 1)
- FBXO4 (F-box protein 4)
- GIGYF1 (GRB10 interacting GYF protein 1)
- SLIRP (SRA stem-loop interacting RNA binding protein)
- BAG3 (BAG cochaperone 3)
- PPA1 (inorganic pyrophosphatase 1)
- CLK3 (CDC like kinase 3)
- UBAC1 (UBA domain containing 1)
- RAB1A (RAB1A, member RAS oncogene family)
- PSME3 (proteasome activator subunit 3)
- CFAP20 (cilia and flagella associated protein 20)
- NR2E3 (nuclear receptor subfamily 2 group E member 3)
- GXYLT2 (glucoside xylosyltransferase 2)
- ZNF404 (zinc finger protein 404)
- MCUR1 (mitochondrial calcium uniporter regulator 1)
- GLRA1 (glycine receptor alpha 1)
- FOXJ2 (forkhead box J2)
- COPS3 (COP9 signalosome subunit 3)
- THYN1 (thymocyte nuclear protein 1)
- CST6 (cystatin E/M)
- TNFRSF25 (TNF receptor superfamily member 25)
- PA2G4 (proliferation-associated 2G4)
- CREBZF (CREB/ATF bZIP transcription factor)
- TAF15 (TATA-box binding protein associated factor 15)
- TSPAN33 (tetraspanin 33)
- SLCO5A1 (solute carrier organic anion transporter family member 5A1)
